GALR1 FBS
Homo sapiens, Enrichr library LINCS L1000 Chem Pert Consensus Sigs

Set type: genes differentially expressed after treatment with a drug or compound
Resource: https://maayanlab.cloud/sigcom-lincs/#/Download

Up-regulated or higher (245):
ABCG2, ACTB, ACTC1, ADGRF5, ADGRL4, AK4, AKAP7, AKR1C1, AKR1C2, ALG8, AMIGO2, ARHGDIB, ASCL1, ATN1, BCAP31, BEX1, BSG, BTG1, CALCA, CALR, CARMIL1, CCN2, CD36, CD93, CDH19,
CDH2, CDH5, CEACAM1, CEP83, CHEK2, CHL1, CITED2, CLPX, CMAS, CNDP2, CNOT4, CNR1, COL2A1, COL5A2, COMMD10, COPS7A, CRABP1, CSF3R, CXCL11, CYB5R2, CYP2C18, DAAM1, DENND1B, DES, DGKZ,
DIRAS3, DLD, DMTF1, DNAJB6, DPP8, DPY19L1, DPYSL3, DUSP1, ECH1, EDN1, EIF5, EMCN, ENOPH1, EPHA3, ERG, ESR1, FABP4, FADD, FASN, FCN3, FEM1C, FILIP1L, FLNA, FOS, FZD10,
FZD6, GADD45A, GADD45B, GALC, GAP43, GATM, GGCT, GMFG, GSAP, HAL, HEBP2, HOPX, HS2ST1, HSPA1A, ID2, IDO1, IER5, IFI27, IFI35, IFIT1, IFIT3, IGF1, IGF2BP3, IGFBP2, IL13RA1,
IL33, ILK, INHBB, JUN, KANK1, KLHDC8A, KRCC1, KRT13, LAP3, LDB2, LEMD3, LIPA, LMO2, LY6E, LYPD1, MALL, MARCKSL1, MCTS1, MED13, MGP, MMP10, MNAT1, MOXD1, MRPS28, MS4A6A,
MSMB, MTA1, MX2, MYO6, NDNF, NEDD9, NELL2, NES, NFKBIA, NID1, NIT2, NLGN4X, NPY1R, NR2C1, NR2F1, NR2F6, NRCAM, NRIP1, NUDT4, NUP37, NXT2, OAS1, OAS2, OAS3, OASL,
OAZ1, OGT, OLFML3, PAK1, PALMD, PAPSS2, PARP12, PCSK1, PCSK5, PDE8B, PDLIM5, PECR, PFN1, PFN2, PIP5K1B, PIR, PLA2G2A, PLAC8, PLEKHF2, PLK2, PLPP2, PLS3, PLSCR4, PODXL, PRKACA,
PROM1, PRR7, PSMA1, PSMA2, PSMA6, PSMB3, PSMD10, PSMD11, PTBP2, PTPRZ1, PXMP2, RAB31, RBM47, RNASET2, RNH1, RPRD1A, RSAD2, RXYLT1, SALL1, SCGB1A1, SERPINA1, SERPINA3, SERPINA5, SERPINB1, SERPINB5,
SFRP4, SHC1, SLC2A4RG, SLC75A1, SMYD2, SNRPF, SORBS1, SOX13, SOX17, SPRR3, SPRY2, SRGN, STAR, SUPV3L1, TAGLN2, TCIM, TDO2, TEK, TESC, TF, TIMELESS, TIMM17B, TLK2, TNFRSF1A, TNFSF10,
TPP1, TRIB2, TRIM14, TRIM22, TSPAN8, TXNDC9, TXNL1, UBE2L6, UBE3B, UGDH, UNG, USP6NL, VDAC1, WASHC4, WFDC1, YES1, YWHAE, ZNF589, ZNHIT3, ZYX

Down-regulated or lower (245):
ABCC4, ABHD2, ABHD6, ACO2, ACSM3, ADAMTS1, ADAMTS2, ADD3, AHNAK, ALCAM, ALDH18A1, ALDH1A3, ALDH7A1, ANO10, ANPEP, ARFGAP3, ATIC, ATP2A3, AUTS2, BASP1, BCL11B, BICC1, BIK, BIRC2, BIRC3,
BMP4, BTBD3, C3, C5AR1, CA12, CALB1, CALU, CBS, CCL19, CCL20, CCNG1, CCR7, CD19, CD2, CD3D, CD83, CD84, CDCA4, CEBPZ, CEP57, CGA, CHD4, CHST2, CISD1, CKB,
COL11A1, COL6A1, COL9A3, CREB3L2, CRELD2, CRYL1, CST1, CYFIP2, CYP1B1, DAAM2, DAB2, DCK, DDX42, DEGS1, DIAPH1, DSP, DUSP10, EFHD1, EFNB2, EMP3, ENC1, ENPP2, EPHA4, ERCC5, EXPH5,
EZR, FAM171A1, FAM20B, FAM8A1, FBN1, FBN2, FCER1A, FGFR3, FKBP11, FOLR1, FST, FTH1, FXYD2, FZD7, GALNT11, GAS6, GDF15, GNA15, GNL2, GNL3, GOLIM4, GPR183, GSDME, GUCY1A1, HDLBP,
HOXB2, IL11, IL7R, INHBA, INPP5A, INTS3, IPO13, IQGAP1, ISG15, ITGAV, ITGBL1, ITK, ITM2C, ITPR3, JCHAIN, KCNJ15, KCNMA1, KDELR3, KLF2, KLF9, KLRK1, LAMC1, LANCL1, LCK, LEF1,
LGALS2, LGR5, LITAF, LOX, LPIN1, LTB, MAL, MAST3, MICAL2, MITF, MMP7, MMP8, MMP9, MTMR2, MTR, MYBL1, NAXD, NBPF10, NDUFA6, NDUFS1, NMU, NNT, NPR3, NPY, NR3C1,
NUP50, NUSAP1, NXN, OGFRL1, OLFML2A, P2RX5, PACSIN2, PALLD, PAM, PAX6, PDE10A, PDE4DIP, PDP1, PDZK1IP1, PEG10, PER3, PHKA1, PIGB, PIP, PJA1, PLAT, PLAUR, PNP, POU2AF1, PRKCZ,
PSD3, PTGS2, PTPRM, RAB13, RAB40B, RAD51C, RASGRP1, RBPMS, RCN1, RDX, REG1A, REG3A, RGS16, RRM2, RTN1, S100A2, SCD5, SCG5, SDC2, SEC62, SERHL2, SERPINB2, SH3BP4, SHTN1, SIRT3,
SLAMF1, SLC39A14, SLC3A1, SLC4A4, SLIT3, SMYD3, SNAP25, SOD2, SPAG7, SPAG9, SPART, SQSTM1, SSX1, ST18, SULT1C2, SYNE2, TFF1, THBS1, TIMM9, TIMP3, TNFAIP3, TNFAIP8, TNFRSF10B, TPM1, TPR,
TRAF5, TRIB3, TRPM4, TTC3, TUBB2A, TXNIP, TYMS, UAP1, UBL3, UBR7, UFL1, UGT8, VAV3, VCAM1, VNN1, WWC3, YAP1, ZBTB38, ZDHHC11, ZMIZ1
